Organism: Homo sapiens
Source: CM4AI KOLF21J CRISPRi Gene Perturbation Atlas, Harmonizome

Up-regulated genes (229):
NUPR1, FIMP1, CALHM3, LGALS12, EIF2S3B, CATSPER3, MYL10, PDE7A, STYXL2, SEPTIN14, CXCL13, ARL5C, ITGB7, PMF1, PPP1R14D, LEP, AP3D1, PEBP1, CLDN16, RAB40AL, OR1L8, CCDC170, SLCO1C1, TAF7L, CPB1,
ASTL, EPHB2, F2RL3, TBX10, CD177, VILL, UMOD, LIN28A, MUC13, TMEM176B, HAO2, RLBP1, KCNJ6, R3HDM2, SLC35F6, FUT2, GZMM, TACR2, UBQLNL, SLC28A3, SH2D5, GPR22, CENPVL3, SHCBP1L, MICB,
PRB1, UGCG, TAS2R10, SLC6A20, ANKRD53, TUBD1, ZBED3, INHA, IRF3, DIABLO, CALML5, OR56A3, OR2H2, DCAF7, IL1R1, FAM161B, SLC35H1, FRMD4A, SNX25, PCDHGA11, CYP3A4, SLFN12L, PLD2, SCGB3A1, RNF112,
P2RY6, SMPX, LAMP3, TIGD3, PRSS21, POF1B, OLFML1, ZNF503, C11orf97, MYZAP, XCL1, LARP7, TEX101, PLCD4, CATSPERH, CEP295NL, KRTAP13-4, OXGR1, MILR1, PRR29, CORO6, GPR174, ADGRE3, CES5A, CTSE,
PJA1, IL19, TPRX1, TLE5, FOXN4, B4GALNT2, TGM2, RAB7B, LUZP4, ASCL5, RTP4, COL19A1, DNAH10, MLLT1, KCNRG, MKRN3, PSG8, PLD4, CDRT15L2, SHE, OVOL3, CIMAP2, TSG101, NIM1K, STKLD1,
CST1, LPP, SPCS2, CCDC177, F13A1, HSPB9, CEACAM4, PRDM13, AGAP3, SOFU1, PRR11, AUTS2, SPDEF, EDAR, SMIM45, ANKRD1, SMU1, ZNF471, SKOR2, AMDHD1, WFDC1, TNFSF14, ZC3H11C, AGR3, SKA3,
GALNT5, CTNND1, OTUD6A, TGM6, DMRTC1B, NUDT18, SPEF1, CMKLR1, PRICKLE4, PLEKHS1, CLRN2, XXYLT1, C15orf62, MS4A4A, PLAAT4, COLGALT2, MEPE, CAMK2A, DEPDC4, CDKN2B, ATP2C2, IRX3, CHADL, CRHBP, TAS2R5,
FGR, F5, KNG1, MEIS1, CYP2B6, NPIPA7, RAB40C, ZNF491, MYLIP, H2AC15, PGM5, MS4A15, POLE4, TIGIT, DAG1, EIF2AK4, EVI2A, ARMCX5-GPRASP2, LYNX1, CST11, SOST, NWD2, RAPGEF1, SOS1, TAS1R1,
NTRK2, BMP1, GPR61, H2AP, LRCOL1, MXRA7, NCF1, C16orf78, COL17A1, SERPINA12, CRIP1, GAMT, ZAN, LRRC8C, HNF1A, SOX7, ZBED6, CLCNKA, RASL12, KLF4, CFHR4, RGS8, ANKRD63, BEGAIN, CD93,
POLDIP3, TM4SF20, THRSP, PPP2CA

Silenced gene: TRA2B
